6hr enalapril
Rattus norvegicus, Enrichr library TG GATES 2020

Set type: genes differentially expressed in rat or human cells and tissues after a compound
Resource: https://toxico.nibiohn.go.jp/english/

Genes (117):
Ephx2, Eea1, Magi3, Nrbp2, Arid2, Ddx6, Cavin2, Kat6a, Rora, Pum2, Tab3, Rnf152, Sfmbt2, Mga, B3gnt2, Mbp, Marcks, Scaf1, Hnrnpu, Onecut2, Dpy19l4, Eola1, Dab2, Trib3, Rtn4,
Ago2, Aplp1, Brd10, Ackr4, Resp18, Yrdc, Rbfox2, Arid1a, Erbin, Zxdb, RT1-Db1, Chmp4c, Adnp2, Esrrg, Slc22a25, LOC100912041, Jun, Mrps2, Hook3, Wwc1, Uri1, Irak1bp1, Rbm15, Timm9, Fam117a,
Casp8ap2, Akap8l, Sfxn5, Ubn1, Eif3a, Gas5, Acer3, Fabp5, Loxl2, Col13a1, Eeig2, Nedd9, Thoc2, Zfp68, Sema3d, Fnip2, Rbfox1, Zfp451, Il13ra2, Xiap, Meis2, Dusp6, Slc4a4, Swi5, Tnrc6b,
Hectd1, Rab14, Tnfrsf11b, Veph1, Cpsf6, Sall1, Pfkfb1, Trio, Wsb1, Akap13, Fgfr2, Vcl, Ufl1, Rapgef4, Filip1l, Lims2, Nampt, Wtap, Tmem9, Dhx36, Ankrd11, Mia3, Sez6, LOC100912167, Hdgf,
Sys1, Id4, Pim3, Kmt2e, Smim24, Nolc1, Gpd2, Serpina5, Rimoc1, Znrf3, Raph1, Cpd, Adra2b, Peli2, Rexo4, Eml4, Dao
